Organism: Homo sapiens
Source: Enrichr library LINCS L1000 Chem Pert
Set type: genes differentially expressed after treatment with a drug or compound
Resource: https://clue.io/

Up-regulated or higher (79):
ABCC3, ABL1, ACO2, ADH5, AMT, AMZ2, APOE, APPBP2, ARHGAP28, ARID5B, ASRGL1, ATP6V1E1, BATF, C5, CA12, CACYBP, CAPN10, CASP6, CASQ2, CBFA2T2, CCDC144A, CCL25, CD6, CDADC1, CDC42EP1,
CDH3, CDHR1, CEP76, CFAP45, CHMP1B, CHRDL1, CIZ1, CLDN7, CLEC4A, CLTA, CPS1, CRISP1, CRISP3, DECR1, DHRS12, DLGAP1, DLGAP4, DNMT3L, DSG2, EDA, EP400, EPOR, ERLIN1, ESR1, ETHE1,
FBL, FBXL6, GAPDH, GGA2, GPR12, GRID2, GRTP1, GYS1, HDC, HNF4G, IL4R, JPT2, JUN, LAGE3, MNAT1, MYRF, NAXD, NOTCH1, NTRK2, PLS1, PTK2B, RHOV, SMC1A, SPAG7, SPP1,
STX1A, SYK, TLCD3A, TRIM13

Down-regulated or lower (34):
AGER AURKA BABAM2 BMAL1 COX7B DDX47 DEXI DTNA DTX2 EED GZMK H2BC8 HAVCR1 HUNK HUS1 IFI44L IL16 IPO7 KLHL20 MYO1F NPM1 NR4A2 NR4A3 OR10J1 POU4F2
PPWD1 PRPF18 PRR16 SYNRG TAF6 TOB2 YRDC ZNF821 ZNF83

Gene list: CPC017 HT29 6H-lylamine hydrochloride-10.0
